# Diammonium Glycyrrhizinate_A-172

Organism: Homo sapiens
Source: Harmonizome dataset Tahoe Therapeutics Tahoe 100M Perturbation Atlas
Set type: drug perturbation
Association: gene-drug perturbation associations by differential expression of gene following drug perturbation
Measurement: gene expression by RNA-seq

Diammonium Glycyrrhizinate perturbation in A-172 cell line (Tahoe Therapeutics)

Increased expression (100):
MT2A, PODXL, DCBLD2, B2M, HSP90AB1, NDRG1, LDHA, LOX, TMSB10, HSP90AA1, RPL23, TPM3, CALM1, EEF2, FLNB, IFITM3, RACK1, NFE2L1, RPS3, FLNA, THBS2, SRRM2, HNRNPH1, TUBB4B, STC1,
ENO1, KLF6, LOC112694756, SAMD9, ARRDC3, RPS12, LAPTM4A, SON, PKM, SPARC, RPL26, CD44, PRSS23, KLF7, ITGA3, TPI1, SOX9, RPL37A, IGFN1, TNIP1, TAGLN2, RIPK1, CSNK1A1, RPL12, S100A11,
RPL3, FTL, ZMIZ1, CD46, YBX1, RPL11, PLAUR, MYH9, LGALS1, SERINC1, PTPRF, IFI6, CSDE1, L1CAM, RPL30, LOXL2, EZR, DDIT4, SET, NPM1, EIF4G2, HNRNPA2B1, ANXA2, RPL37, ITGB1,
MKNK2, CSTB, FAM162A, RPS17, NCKAP1, ID1, RPL4, CAP1, FSTL1, PLEC, CAMLG, ARL6IP1, EIF1, PARP14, PGK1, IFIT1, TXNIP, PALM2AKAP2, DSPP, ADAR, NAP1L1, RPL36, ISG15, RPS19, YWHAZ

Decreased expression (100):
- IGFBP3 (insulin like growth factor binding protein 3)
- VIM (vimentin)
- PLAT (plasminogen activator, tissue type)
- CDH13 (cadherin 13)
- S100A10 (S100 calcium binding protein A10)
- GAPDH (glyceraldehyde-3-phosphate dehydrogenase)
- SLC39A11 (solute carrier family 39 member 11)
- SERPINE1 (serpin family E member 1)
- SUCNR1 (succinate receptor 1)
- DLG1 (discs large MAGUK scaffold protein 1)
- CD99 (CD99 molecule (Xg blood group))
- CUX1 (cut like homeobox 1)
- KCNMA1 (potassium calcium-activated channel subfamily M alpha 1)
- HSPA5 (heat shock protein family A (Hsp70) member 5)
- ADAMTS6 (ADAM metallopeptidase with thrombospondin type 1 motif 6)
- AUTS2 (activator of transcription and developmental regulator AUTS2)
- S100A6 (S100 calcium binding protein A6)
- HSP90B1 (heat shock protein 90 beta family member 1)
- CANX (calnexin)
- RABGEF1 (RAB guanine nucleotide exchange factor 1)
- P4HB (prolyl 4-hydroxylase subunit beta)
- NAV1 (neuron navigator 1)
- SIPA1L3 (signal induced proliferation associated 1 like 3)
- AKAP12 (A-kinase anchoring protein 12)
- RIGI (RNA sensor RIG-I)
- TRIO (trio Rho guanine nucleotide exchange factor)
- DIRAS3 (DIRAS family GTPase 3)
- CACNA2D3 (calcium voltage-gated channel auxiliary subunit alpha2delta 3)
- HLA-B (major histocompatibility complex, class I, B)
- MSI2 (musashi RNA binding protein 2)
- PDIA3 (protein disulfide isomerase family A member 3)
- COL1A2 (collagen type I alpha 2 chain)
- ACTG1 (actin gamma 1)
- CALR (calreticulin)
- AFF3 (ALF transcription elongation factor 3)
- MEIS2 (Meis homeobox 2)
- TPM1 (tropomyosin 1)
- MDM2 (MDM2 proto-oncogene)
- MAP4 (microtubule associated protein 4)
- ASH1L (ASH1 like histone lysine methyltransferase)
- TAOK1 (TAO kinase 1)
- GFPT1 (glutamine--fructose-6-phosphate transaminase 1)
- BMPR2 (bone morphogenetic protein receptor type 2)
- GBE1 (1,4-alpha-glucan branching enzyme 1)
- INSIG1 (insulin induced gene 1)
- LIMS1 (LIM zinc finger domain containing 1)
- KRT81 (keratin 81)
- ZNF207 (zinc finger protein 207)
- DHRSX (dehydrogenase/reductase X-linked)
- SORBS2 (sorbin and SH3 domain containing 2)
- PRKAG2 (protein kinase AMP-activated non-catalytic subunit gamma 2)
- COL5A2 (collagen type V alpha 2 chain)
- FLT1 (fms related receptor tyrosine kinase 1)
- AGAP1 (ArfGAP with GTPase domain, ankyrin repeat and PH domain 1)
- DGKG (diacylglycerol kinase gamma)
- GTF2IRD1 (GTF2I repeat domain containing 1)
- FBXO11 (F-box protein 11)
- S100A4 (S100 calcium binding protein A4)
- P4HA2 (prolyl 4-hydroxylase subunit alpha 2)
- HERC4 (HECT and RLD domain containing E3 ubiquitin protein ligase 4)
- ARL4C (ARF like GTPase 4C)
- MT1X (metallothionein 1X)
- HIP1 (huntingtin interacting protein 1)
- RPS6KA2 (ribosomal protein S6 kinase A2)
- C12orf75 (chromosome 12 open reading frame 75)
- PDE4D (phosphodiesterase 4D)
- FRMD4A (FERM domain containing 4A)
- LY6E (lymphocyte antigen 6 family member E)
- EFNA5 (ephrin A5)
- SRPK2 (SRSF protein kinase 2)
- FTH1 (ferritin heavy chain 1)
- ZMYND8 (zinc finger MYND-type containing 8)
- RPS15 (ribosomal protein S15)
- ZFAND3 (zinc finger AN1-type containing 3)
- MMP12 (matrix metallopeptidase 12)
- MRPS6 (mitochondrial ribosomal protein S6)
- CCND1 (cyclin D1)
- S100A9 (S100 calcium binding protein A9)
- EXOC6B (exocyst complex component 6B)
- RHOBTB3 (Rho related BTB domain containing 3)
- TTC3 (tetratricopeptide repeat domain 3)
- LMNA (lamin A/C)
- ANKIB1 (ankyrin repeat and IBR domain containing 1)
- RAB10 (RAB10, member RAS oncogene family)
- MYO9B (myosin IXB)
- FBXL7 (F-box and leucine rich repeat protein 7)
- RPL28 (ribosomal protein L28)
- MARCKS (myristoylated alanine rich protein kinase C substrate)
- RAB1A (RAB1A, member RAS oncogene family)
- TPT1 (tumor protein, translationally-controlled 1)
- PPIB (peptidylprolyl isomerase B)
- BRIP1 (BRCA1 interacting DNA helicase 1)
- AKT3 (AKT serine/threonine kinase 3)
- PITPNC1 (phosphatidylinositol transfer protein cytoplasmic 1)
- KDM4B (lysine demethylase 4B)
- ZNF148 (zinc finger protein 148)
- USP34 (ubiquitin specific peptidase 34)
- FNIP1 (folliculin interacting protein 1)
- DKK1 (dickkopf Wnt signaling pathway inhibitor 1)
- FUS (FUS DNA/RNA binding protein)
